Set: JNJ-26481585
Species: Homo sapiens
Database: Enrichr library LINCS L1000 Chem Pert Consensus Sigs
Set type: genes differentially expressed after treatment with a drug or compound
Resource: https://maayanlab.cloud/sigcom-lincs/#/Download

Up-regulated or higher (242):
RAD9A PCDH9 RMC1 RBKS HEBP1 GNG7 ACOT7 CDK5 CSTA ALDOB EDNRB NDUFB3 PLAAT3 CHCHD7 MSMO1 POR POP5 ST3GAL5 PRAF2 EZR ANKRD46 CPD SERPINB9 PCYOX1L RPS6KA1
CYFIP2 GPN3 WIPI1 CCNA1 COG5 POLG2 SOX9 IFT52 SSBP2 POLB UBE2S DNAJC6 ISG15 MPC1 EPHX1 TUBA4A GLRX RUVBL2 PRDX2 RTN3 WDTC1 NFS1 CAV2 TNFSF10 OAT
TCFL5 MMD VAT1 STX7 PRKACA EGR1 FKBP1B CEACAM1 OSBPL8 ITM2A ATP6V0D1 DCTN3 INSIG1 TNC SSX2IP NEU1 ATP6V1A GABARAPL2 FBLN5 CYB5A ADRB2 DHCR7 SCPEP1 ARHGAP29 ALDOC
CDKN1A GPD1L ENAH CDKN1C NQO2 ACSL3 IFI6 TKTL1 FBXO2 PMEL GCDH RTN2 BLVRB PEX3 ARHGEF18 CITED2 RABAC1 FGFR4 AKR1B10 MICA SLC25A4 RRAGA NME7 WFS1 DHRS2
DHCR24 FADS3 DUSP6 DMXL2 IFT57 GNA11 IFI30 GRK5 FAM117A MAGEA3 LPIN1 NOSIP TECR PCMT1 WDR47 MXRA7 PAPSS1 MLF1 STUB1 KAZN MAOB AKR1A1 NHERF1 TSPAN13 MGST3
SERPINE2 MAN2B1 DAPK1 PRDX1 DHRS1 GOLGA7 SF3B5 NIT1 SPINK2 DYRK3 RRAS ASAH1 PDE6D ATP6V1D ARL3 CHGB MAST3 ROGDI GPX3 GNAI2 CACNA2D2 NPC1 LGMN GATM G6PD
PRKAR2B CCND3 TSPAN7 PEG10 TUBB2B UBL5 ZNF277 PTGDS SERPINI1 IL2RG IDH3A KIF5C NDRG3 HMGCS1 SMARCD3 RRAGD GSTA4 CETN2 RAB11FIP1 DPM1 FOXO4 SUN1 TIGAR GOT1 CBR1
ID2 PLA2G15 GMCL1 MDH1 TUBB4A PTPN1 DYNLT3 ACTB PRSS3 ETV5 PCSK1N RSU1 NPC2 CYB5R1 SKAP2 ATP1B1 CTR9 CMC2 JARID2 NDUFB6 WDR19 JPT1 HLTF TM7SF2 ORMDL2
ALOX5 EEF1A2 RRAGC FUCA1 CPVL TRIB2 OLFM4 GRN STXBP1 PEPD IDI1 HSD17B8 DSTN VAMP7 TEX2 ATOX1 CHST12 TUBA1A ACTR6 SRD5A1 KIF1B MCOLN1 TRAPPC4 MAGEB2 RAP1GAP
LTA4H TUBB2A LIPA PIN1 POLR2L AAMDC SLC46A3 CD55 GM2A IFT27 PIK3R4 STAT1 CREG1 SPTSSA ABCD3 RPA3 GCA

Down-regulated or lower (248):
MECOM CFLAR CYTIP CHD1L KRT13 DKK1 MSMB PLOD2 MT1M JADE2 SUV39H1 FOXM1 MGST2 NBN UGDH CXCL14 SPAG7 STAG1 TP53 TRIM22 GSTO1 TCERG1 TP53I3 DNAJC2 ATF1
MAP4K4 SORBS3 SERPINH1 ECPAS SINHCAF TRIP6 STC2 OBSL1 PIP PLP2 FKBP11 ANXA1 USP7 COL6A2 AZU1 PATZ1 RCN1 HDDC2 RAD23B ZHX2 COL4A6 REPIN1 SLC2A1 RAB25 NETO2
PDGFA HMGB2 MCM5 ATF5 ALDH3A1 LRRC41 SLC7A11 FNDC3B LMNB1 MAP4K5 ETS2 MAST4 HOXB6 LANCL2 STAG2 FXN ZBTB38 ARHGEF2 PSMB10 HOXB2 FHL2 SPR ZBED1 GATAD1 ITGB5
WIPF1 SMC4 AVEN MDK KHNYN COBLL1 GTSE1 PHF2 SPARCL1 NEK3 EMP3 RBMX GBE1 ALCAM DLG5 TSKU FERMT1 POGK CDKN1B KEAP1 COL18A1 IFI16 TPBG VOPP1 GALNT7
HDGF HOXB7 ZWINT RIPK2 MYC EPCAM SLC19A1 IRAK1 PRC1 SLC38A1 RBM5 MAP7 SEMA3C COL4A1 GABPB1 CBS RPL10 INAVA DOCK10 SHMT2 SREK1 CTPS2 UBE2C CDC25A CD93
NMI FXYD3 CCL2 ADI1 HOXA10 NSD2 FBXO7 S100A2 ELF4 CDK2AP1 DRAM1 PSMB8 STAT6 REV1 AURKA PHF11 TNIP1 HSPD1 GREB1 DCTD RGS5 SENP6 SEL1L3 LIMS1 CASD1
PBLD ZEB1 NFKB1 ABCC4 KRT19 TLK1 DLC1 OGFOD3 ERBB2 GPRC5A HDGFL3 CCNA2 FBN2 SLC7A1 COMT NNT RGCC ADGRA3 ANP32B SUMO3 CERS2 APOBEC3B IGF2BP3 VWF SPATS2L
DEK EOGT MCM9 NRIP1 HMGA2 KRT18 NAXD NME4 VBP1 TNPO1 OTUD4 PMF1 LOXL2 TGFB1I1 PARVB BCLAF1 SPRY2 PPRC1 FAS SOX17 COL4A2 XBP1 AMIGO2 CXCL8 FOSL1
USP3 CRTAP P4HTM COL3A1 HNRNPAB ESR1 ZNF532 BAZ1A SLC35F2 SCUBE2 NID1 LAMP5 GSAP MICALL1 UFC1 SCRN1 TYMS PDGFRL TNFAIP6 YBX3 SMAD3 ST7 NSMAF CNPY3 MATN2
ALDH5A1 INPP4B PLK1 AKAP8 MZT2A SLC27A2 HNRNPA1 HNRNPM FBXW4 FSTL1 CYBRD1 CREBBP COL5A2 PPIF MBNL1 CBR3 MSRA PCBD1 TNS3 ASPN TEAD4 SPART PLBD1
